CPC013 HA1E 6H-BRD-K50140147-10.0
Homo sapiens, Enrichr library LINCS L1000 Chem Pert

Set type: genes differentially expressed after treatment with a drug or compound
Resource: https://clue.io/

Up-regulated or higher (112):
NCR1, NRXN2, CYP1A2, DPF2, NBR1, VEGFA, SFI1, RPA1, ATP6V0E1, TM4SF1, MYO10, PTK2B, REEP4, WSB2, DEFB1, ZNF10, POLR2I, MSX1, TMEM94, ZNF83, HIGD2A, TF, MAP2K2, XK, POU3F2,
ITCH, HUS1, NR2E3, ENTREP3, HSPG2, IFNGR1, C5, ITPK1, NR0B1, KLK3, DTNA, PDGFRA, FBXO24, QKI, WNT7A, KCNN4, PREPL, SULT1E1, NPEPL1, SYNRG, INTS9, PKLR, HUNK, TGM2, PPP2R5B,
NQO2, CCND2, ABI2, ESR1, HIGD1B, EPS15, ARHGAP35, IFT122, AFF1, WFDC8, MT1G, ITGB4, ALOX5AP, NCR3, CACNB2, PRNP, HYOU1, ADCY1, TAOK2, NPAS2, PTN, OR1D2, NRSN2, CBLL1, LHCGR,
PPIA, ZNF821, LSM14A, TCF20, PPP1R14B, NRTN, MEIS3P1, TCP11L1, PRX, NPHP4, CALD1, IL16, RREB1, HAVCR1, PATJ, AURKA, MTMR7, PRDM5, EHD2, CGA, TNFAIP8, CHMP3, ITGBL1, INHBE, PLPBP,
PPFIBP2, LAMP2, BAG3, TAF6, RBCK1, PPM1H, GNA15, COCH, NR0B2, DTL, AGPAT2, IL22RA1

Down-regulated or lower (98):
CCL18, CCNI, UBE3C, CHMP1B, ESRRA, ARL6IP1, ARHGAP25, ADSL, CAPRIN2, CARMIL1, IL13RA1, DDX3X, CDV3, BIN1, ATP2C1, PNKP, ABCA5, CREBL2, ABCA2, EML3, POP4, C2, APC2, HCN2, HLA-DMA,
CYTL1, TBC1D9B, FAM50A, ENPP1, CYP2A7, FXYD5, HFE, EEF1D, CCL5, CRYZ, CCL13, CYP4B1, DYNC2LI1, PHKG2, ACACA, ARRB2, ADCY2, CEACAM5, TMEM230, ARL4D, AICDA, ATP6V1D, CD3E, AGL, GGA1,
CENPM, APPBP2, GABRR2, GYPA, CPNE6, LINC01565, EML4, EVA1B, CDC14B, SH3BP5, ABCA6, AIMP2, CHPF2, GP2, AMACR, BCLAF1, FTSJ1, CENPS, TNFRSF4, FEV, PLPP1, C11orf71, CLEC4M, COG7, WNT6,
ZNF451, ADM, ARNT2, BID, ABHD2, ILK, AP1M2, VPS72, DOCK9, GATA3, FXR1, UBE2J1, AFM, ACYP2, NALF2, NGRN, SMNDC1, CFLAR, FAM149B1, TWF2, PSMD9, BHLHE40, EHMT1
